Organism: Homo sapiens
Source: Harmonizome dataset CMAP Signatures of Differentially Expressed Genes for Small Molecules
Set type: small molecule perturbation
Association: gene-small molecule associations by differential expression of gene following small molecule perturbation
Measurement: gene expression by microarray

Increased expression (97):
CLCN6, CREBZF, CLDN9, OPRPN, DCTN1, APOE, SIX3, SAFB, PLCB2, CRYBG2, DTNB, GAS7, ASH1L, KCNJ12, TAF15, DHODH, PGP, ZNF639, NFKBIB, ZNF518A, CDK5R1, TFEB, NPTXR, C11orf16, CCDC121,
SNCG, ZFP64, BCAS1, MAPRE3, APOBEC1, FN1, PARP6, MIIP, RNF126P1, ACVR1B, CD22, NUDT18, PTGER2, CYRIB, DUSP26, HPS1, VGF, PLBD1, SYT1, HLA-DOB, N4BP2L2-IT2, APP, ERG28, PSORS1C1, SEMA3F,
WT1-AS, PGGT1B, SMR3A, SH3BP2, FBXO2, INHBA, IFT38, PLXDC1, ABHD17B, PRKG1, KRT6B, VIPR2, FKBP10, HIC2, TP63, CADM4, AVPR1A, MOXD1, CISH, SCGN, ROBO4, S100A5, RNASE1, BAIAP3, CD47,
PDE12, XRCC4, MAGEA5P, TRD, NOP16, FAAH, MSC, CLCA1, SAMD9, ELL, SLC4A4, STOML1, RABIF, STS, TNS1, NOX1, NR1I3, LIMK1, EPS8L1, OASL, OTOR, ZNF862

Decreased expression (96):
- ABCG4 (ATP binding cassette subfamily G member 4)
- ABHD18 (abhydrolase domain containing 18)
- ABL2 (ABL proto-oncogene 2, non-receptor tyrosine kinase)
- ANKFY1 (ankyrin repeat and FYVE domain containing 1)
- ANXA10 (annexin A10)
- AP1S1 (adaptor related protein complex 1 subunit sigma 1)
- ARHGEF38 (Rho guanine nucleotide exchange factor 38)
- ARPIN (actin related protein 2/3 complex inhibitor)
- ASPN (asporin)
- B4GALT2 (beta-1,4-galactosyltransferase 2)
- BAX (BCL2 associated X, apoptosis regulator)
- BIRC7 (baculoviral IAP repeat containing 7)
- BMPR1B (bone morphogenetic protein receptor type 1B)
- CCNO (cyclin O)
- CD2 (CD2 molecule)
- CD300C (CD300c molecule)
- CDKN1A (cyclin dependent kinase inhibitor 1A)
- CEACAM4 (CEA cell adhesion molecule 4)
- CEL (carboxyl ester lipase)
- CHRNB2 (cholinergic receptor nicotinic beta 2 subunit)
- CITED1 (Cbp/p300 interacting transactivator with ED-rich tail 1)
- CLEC3B (C-type lectin domain family 3 member B)
- CLUL1 (clusterin like 1)
- CT62 (cancer/testis associated 62)
- DEAF1 (DEAF1 transcription factor)
- DPY19L1P1 (DPY19L1 pseudogene 1)
- EDN1 (endothelin 1)
- ELAVL3 (ELAV like RNA binding protein 3)
- ENOX1 (ecto-NOX disulfide-thiol exchanger 1)
- ENTPD7 (ectonucleoside triphosphate diphosphohydrolase 7)
- EPN1 (epsin 1)
- ERN1 (endoplasmic reticulum to nucleus signaling 1)
- EYA4 (EYA transcriptional coactivator and phosphatase 4)
- FBXW4P1 (F-box and WD repeat domain containing 4 pseudogene 1)
- FKRP (fukutin related protein)
- FOXC1 (forkhead box C1)
- GATC (glutamyl-tRNA amidotransferase subunit C)
- GBP2 (guanylate binding protein 2)
- GHRH (growth hormone releasing hormone)
- GINS4 (GINS complex subunit 4)
- GPR85 (G protein-coupled receptor 85)
- GUSBP3 (GUSB pseudogene 3)
- H2AC14 (H2A clustered histone 14)
- H3C2 (H3 clustered histone 2)
- HIRA (histone cell cycle regulator)
- HMOX1 (heme oxygenase 1)
- IGFLR1 (IGF like family receptor 1)
- ITK (IL2 inducible T cell kinase)
- KCNA2 (potassium voltage-gated channel subfamily A member 2)
- KIRREL1 (kirre like nephrin family adhesion molecule 1)
- KLHL29 (kelch like family member 29)
- LATS1 (large tumor suppressor kinase 1)
- LMTK1 (lemur tail kinase 1)
- LRRC37A3 (leucine rich repeat containing 37 member A3)
- LSM14B (LSM family member 14B)
- MATK (megakaryocyte-associated tyrosine kinase)
- MS4A3 (membrane spanning 4-domains A3)
- NRIP3 (nuclear receptor interacting protein 3)
- OR10H1 (olfactory receptor family 10 subfamily H member 1)
- OVOL1 (ovo like transcriptional repressor 1)
- P2RY11 (purinergic receptor P2Y11)
- PALM (paralemmin)
- PAQR5 (progestin and adipoQ receptor family member 5)
- PARP3 (poly(ADP-ribose) polymerase family member 3)
- PDCD1 (programmed cell death 1)
- PDE2A (phosphodiesterase 2A)
- PEX26 (peroxisomal biogenesis factor 26)
- PGK2 (phosphoglycerate kinase 2)
- PMP2 (peripheral myelin protein 2)
- PODXL2 (podocalyxin like 2)
- PPP1R14D (protein phosphatase 1 regulatory inhibitor subunit 14D)
- PRSS21 (serine protease 21)
- QPCTL (glutaminyl-peptide cyclotransferase like)
- RETN (resistin)
- RHBDD3 (rhomboid domain containing 3)
- RHOC (ras homolog family member C)
- RIMS1 (regulating synaptic membrane exocytosis 1)
- RWDD3 (RWD domain containing 3)
- SCARF1 (scavenger receptor class F member 1)
- SCN8A (sodium voltage-gated channel alpha subunit 8)
- SENP7 (SUMO specific peptidase 7)
- SLC5A2 (solute carrier family 5 member 2)
- SNTA1 (syntrophin alpha 1)
- STMN4 (stathmin 4)
- TAS2R10 (taste 2 receptor member 10)
- TASL (TLR adaptor interacting with endolysosomal SLC15A4)
- TEP1 (telomerase associated protein 1)
- TFCP2L1 (transcription factor CP2 like 1)
- THBS3 (thrombospondin 3)
- THRB (thyroid hormone receptor beta)
- TNFRSF13B (TNF receptor superfamily member 13B)
- TNKS2 (tankyrase 2)
- TRMT9B (tRNA methyltransferase 9B (putative))
- TTN (titin)
- ZNF276 (zinc finger protein 276)
- ZNF41 (zinc finger protein 41)

Gene list: 3-nitropropionic acid-6372
